CPC014 MCF7 6H-geldanamycin-10.0
Homo sapiens, Enrichr library LINCS L1000 Chem Pert

Set type: genes differentially expressed after treatment with a drug or compound
Resource: https://clue.io/

Up-regulated or higher (94):
ABCC2, ACP1, ACP2, ACTN2, ADCYAP1, AGRN, AHR, ALOX15, AP3D1, APOL5, ASCC1, ASRGL1, ATP11B, BATF, BTF3, C1orf56, C5, CACNA1G, CASP8, CBLL1, CCDC144A, CCDC30, CCL25, CD24, CFAP410,
CFH, CFHR4, CFP, CHST5, CNTN1, COLGALT2, CPNE6, CRTAP, CSF1, DCUN1D4, DICER1, DLGAP1, DPM2, DSG2, EFNB1, EIF3M, ENSA, ENTPD1, EPN2, ERLIN1, FAXDC2, FDFT1, FOXE1, FRS3, FSCN1,
FZD6, GHRHR, GNRHR, GRM4, GRN, GRTP1, HBEGF, HERC6, HLA-B, HRH3, HSP90B1, HSPH1, IAPP, IARS1, IGLV2-23, IL25, JAK3, JUN, KDSR, KEL, KIF1B, LOC145678, LOXL1, MACF1, MELK,
NEMP1, NTRK2, OGG1, PARD3, PGGHG, PKP3, PLS1, PRKAG2, PTK2B, RITA1, RNF34, SNX6, SSBP2, STIMATE, TIGAR, TMEM39B, TPM1, TRMO, ZNF586

Down-regulated or lower (51):
- ADAMTS7 (ADAM metallopeptidase with thrombospondin type 1 motif 7)
- AHCYL2 (adenosylhomocysteinase like 2)
- ARID5B (AT-rich interaction domain 5B)
- ATP2A3 (ATPase sarcoplasmic/endoplasmic reticulum Ca2+ transporting 3)
- ATP9A (ATPase phospholipid transporting 9A)
- BBIP1 (BBSome interacting protein 1)
- BLK (BLK proto-oncogene, Src family tyrosine kinase)
- CACNA1I (calcium voltage-gated channel subunit alpha1 I)
- CALU (calumenin)
- CCDC40 (coiled-coil domain 40 molecular ruler complex subunit)
- CCL5 (C-C motif chemokine ligand 5)
- CD7 (CD7 molecule)
- CHRNG (cholinergic receptor nicotinic gamma subunit)
- CRIM1 (cysteine rich transmembrane BMP regulator 1)
- CXCR1 (C-X-C motif chemokine receptor 1)
- DDX19A (DEAD-box helicase 19A)
- DLGAP4 (DLG associated protein 4)
- FDFT1 (farnesyl-diphosphate farnesyltransferase 1)
- GAR1 (GAR1 ribonucleoprotein)
- GGCX (gamma-glutamyl carboxylase)
- GNG5 (G protein subunit gamma 5)
- IPO7 (importin 7)
- LPGAT1 (lysophosphatidylglycerol acyltransferase 1)
- MNAT1 (MNAT1 component of CDK activating kinase)
- NALF2 (NALCN channel auxiliary factor 2)
- NOSIP (nitric oxide synthase interacting protein)
- NPEPL1 (aminopeptidase like 1)
- NR4A3 (nuclear receptor subfamily 4 group A member 3)
- POLR1HASP (POLR1H antisense, pseudogene)
- PPP1R17 (protein phosphatase 1 regulatory subunit 17)
- PRX (periaxin)
- RAC2 (Rac family small GTPase 2)
- REEP4 (receptor accessory protein 4)
- RPA1 (replication protein A1)
- RREB1 (ras responsive element binding protein 1)
- SERPINB13 (serpin family B member 13)
- SMNDC1 (survival motor neuron domain containing 1)
- SOX11 (SRY-box transcription factor 11)
- WSB1 (WD repeat and SOCS box containing 1)
- ZNF839 (zinc finger protein 839)
- ZNF84 (zinc finger protein 84)
- ZNF93 (zinc finger protein 93)
- ZNHIT1 (zinc finger HIT-type containing 1)
- ZNRF4 (zinc and ring finger 4)
- ZP2 (zona pellucida glycoprotein 2)
- ZPBP (zona pellucida binding protein)
- ZRSR2 (zinc finger CCCH-type, RNA binding motif and serine/arginine rich 2)
- ZSCAN12 (zinc finger and SCAN domain containing 12)
- ZYX (zyxin)
- ZZEF1 (zinc finger ZZ-type and EF-hand domain containing 1)
- ZZZ3 (zinc finger ZZ-type containing 3)
